# CPC004 PC3 6H-sertraline hydrochloride-10.0

Organism: Homo sapiens
Source: Enrichr library LINCS L1000 Chem Pert
Set type: genes differentially expressed after treatment with a drug or compound
Resource: https://clue.io/

Up-regulated or higher (13):
- B9D2 (B9 domain containing 2)
- CA12 (carbonic anhydrase 12)
- CALU (calumenin)
- CEP72 (centrosomal protein 72)
- EMC7 (ER membrane protein complex subunit 7)
- GAR1 (GAR1 ribonucleoprotein)
- HCG4B (HLA complex group 4B)
- HLTF (helicase like transcription factor)
- L1CAM (L1 cell adhesion molecule)
- MAGEB2 (MAGE family member B2)
- NOL7 (nucleolar protein 7)
- NOS3 (nitric oxide synthase 3)
- PTK2B (protein tyrosine kinase 2 beta)

Down-regulated or lower (14):
ALPK1 CD80 CPOX DKK3 MAP2K2 MEIS3P1 MT1G MTMR7 NBR1 NCR3 NR0B2 PDE4DIP PIGF SPEN
